Organism: Homo sapiens
Source: Harmonizome dataset LINCS L1000 CMAP Signatures of Differentially Expressed Genes for Small Molecules
Set type: small molecule perturbation
Association: gene-small molecule associations by differential expression of gene following small molecule perturbation
Measurement: gene expression by L1000 assay

Increased expression (43):
COL6A2 SOX9 SRSF5 HSD17B2 CALR LGALS1 FCGBP F13A1 HPGD PERP LOC100286895 IL1RN S100A8 CAPN2 1060P11.3 CST6 RAB2A SCGB1D2 KDM7A S100P TXNIP GATM VEGFA GAL HOMER3
TRD PRSS3 SHB AKAP12 KLK5 ACLY SLC6A8 GUSBP11 WNT5A SPRR3 TRDV3 MAOA FST TFAP2B PLAU RAMP1 MMP11 TCF7L2

Decreased expression (140):
TSPAN13, PCK2, UBE2G2, EPB41L2, DCPH1, HLTF, XPO1, NR4A2, PIK3R1, SELENOP, ERBB3, ZMYM2, GGH, MET, TOP2A, PAICS, CHL1, NPC1, PRPF4, TSPYL5, PCLAF, GRB14, EBNA1BP2, MUC1, SLC7A1,
ATP6V0B, MAPK1IP1L, MARCKS, KIF2C, ZMYND8, G0S2, RETREG1, BST2, OXTR, RPS27L, AGO3, DNAJC15, TSNAX, ARL1, DPY19L4, PSMG1, HEXIM1, REEP5, CDK4, WFDC2, TFAM, DNAJB1, NKTR, TSPYL1, MTDH,
FKBP3, G3BP1, DDX42, SIK1, NQO2, RALA, GOLT1B, EIF5B, SF1, TSPAN31, NUP62, PTP4A1, CCNG1, DLD, APPBP2, EGR3, HIBCH, PUS7, KYNU, ECPAS, ATP6V0E1, TYMS, HIPK1, RPS6KB1, MRPS30,
HACD2, TGFBR2, CYFIP2, ARMCX3, ZBTB10, BNIP3, RRP1B, MSH6, CDKN3, ZBTB35, GET1, POLG2, ZMAT3, TM4SF1, PCNA, GCH1, TIGAR, SMS, SACS, MYH10, ARPP19, USP1, SLC30A5, CLIC5, NEDD9,
ANKRD36B, STK17B, TARBP1, SAMD4A, LY75, SLC26A2, CXCL5, ACTN1, CLINT1, LGALS3BP, USP33, LXN, AMD1, SOD2, RFK, TRIM22, MOAP1, CPSF6, NAV2, TBC1D9, MTHFD2, G3BP2, DARS1, TBC1D9B, RDH11,
NUP98, SLC25A46, EED, MPZL1, TNFRSF10B, SLC25A4, GPRC5B, GPX3, ELP1, C6orf62, SULT1C2, PBK, CA12, MAD2L1, SRSF11

Set: BRD-A24191444_Ifenprodil tartrate_MCF7_24.0_h_10.0_um
